Gene list: TNIK knockdown 96h HEPG2
Species: Homo sapiens
Database: Enrichr library L1000 Kinase and GPCR Perturbations
Set type: genes differentially expressed after knockdown, knockout, mutation or overexpression of the named gene
Resource: https://clue.io/

Up-regulated or higher (300):
A4GNT, ABCA5, ABCC5, ABHD6, ABI3BP, ACACA, ACHE, ACSBG1, ACSL6, ADGRE3, ADGRV1, ADH5, AHSA1, ALDOB, ALPI, AMELY, ANKS1B, APBA1, APCS, ARF6, ARHGAP5, ART4, ASCL3, ASPSCR1, ATRX,
ATXN3, ATXN8OS, AZIN1, BAZ2B, BBS9, BMP10, BMP8B, C11orf16, C17orf75, C1orf35, C2orf68, C3orf36, C8B, CACNA1G, CASP10, CASP2, CBR3, CCNE2, CCZ1, CDH9, CDHR1, CDK2AP2, CEBPA, CEBPG, CELA2B,
CEP152, CERNA1, CERS2, CFAP46, CFAP69, CFAP70, CFAP74, CHRM3, CNTN5, COL5A3, CRP, CTIF, CTRB2, CXCL12, CYLC1, CYSLTR1, DAGLA, DBF4B, DCAKD, DDX4, DDX52, DHX34, DHX57, DOP1B, EIF4E,
F2, FAM174B, FAM182B, FAM204A, FAM224A, FAM86C1P, FCAR, FCGR1A, FGF21, FHL5, FLJ11292, FMNL1, FZD9, GABRA5, GALR2, GAP43, GARNL3, GC, GCK, GGNBP2, GLRA3, GNB1L, GNL3L, GORASP2, GPATCH4,
GRIK1, GRK4, GTPBP1, GUCY1A2, H3C11, HAO1, HCN4, HEXIM1, HMGB3, HOXC11, HOXD3, HPX, HRH4, HSD11B1, HSD3B1, HSPH1, HTR4, ICAM5, IFIT2, IFNA17, IFNA21, IGHMBP2, IL3, IMPG1, INHBE,
KCNIP1, KDM5A, KIF25-AS1, KIR2DL4, KIR2DS1, KLHL28, KLHL35, KNG1, KRTAP2-4, L3MBTL1, LAS1L, LENEP, LETM1, LIMK2, LIN28A, LINC00472, LOC100130331, LOC100130741, LOC100131510, LOC647070, LOC80054, MAP2K4, MAP3K3, MAPK4, MAT1A,
MBD1, MBOAT7, MCF2L-AS1, MED9, MIA2, MIP, MRE11, MST1L, MTMR3, MYO1E, MYO1F, NCDN, NCLN, NCR1, NCR2, NIPBL, NIPSNAP1, NOX3, NPY2R, NR6A1, NUDT7, NXF2, OPRK1, OPRL1, OR2F2,
PAX1, PCDH11Y, PCSK6, PDE11A, PDE4C, PENK, PHACTR4, PID1, PLA2G1B, PLCH1, PLEK, PMCHL1, PNLIPRP2, PNN, POLH, POU4F3, PPP1R3A, PPP4R4, PRDM14, PRO2012, PRPF4, PSMG1, PTEN, PWP2, QKI,
RAB28, RAB4A, RAD52, RAG2, RAPGEF2, RAPGEF4, RASSF4, RBM22, RBM48, RBMY2FP, REL, RFPL3S, RFX3, RFXAP, RPA4, RPL7, RPL9, RPS3A, SAA4, SAG, SART3, SCARB1, SCGN, SCN11A, SCN8A,
SH2B2, SIAH1, SLC17A2, SLC19A1, SLC1A2, SLC22A3, SLC26A10P, SLC5A5, SLC6A1, SLCO1B1, SMIM8, SOCS7, SOX18, SPATA1, SPATA2, SPI1, SPIN2A, SPN, SREK1, SSTR4, ST13, STAP2, STIP1, STRN3, SULT2A1,
TAAR3P, TACC2, TAPT1, TAS2R13, TAS2R8, TAS2R9, TERF1, TF, THAP9, THPO, TIMM17B, TMEM143, TMEM8B, TNFSF11, TNR, TOB2, TRIM10, TRIM26, TTC19, TTLL5, TTPAL, TUBA4B, TUT4, TXLNG, UBE2K,
ULBP1, UNC5C, UPK3A, USP27X, UTF1, VAV2, WNT3, YWHAH-AS1, ZBBX, ZBED4, ZC3H4, ZFHX4, ZFP2, ZIC4, ZNF157, ZNF160, ZNF214, ZNF254, ZNF322P1, ZNF343, ZNF355P, ZNF550, ZNF695, ZNF770, ZNF839

Down-regulated or lower (300):
A2M, A4GALT, AARS1, ABCC10, ACADVL, ADAM19, ADAM8, ADGRD2, ADGRL1, ADI1, ADORA1, ADRA1A, AKAP6, ALDH7A1, ALKBH4, AMN, ANGEL2, ANK1, AOC4P, APBA3, APEX1, APPBP2, AQP5, ARHGAP12, ARHGEF10L,
ARID4B, ARPP19, ASAP3, ATR, ATRAID, AUH, BCKDHB, BPESC1, BRD2, BRPF1, C13ORF41, C14ORF56, CABP2, CBLL1, CCDC82, CCN2, CD2, CD3G, CD58, CDC123, CDH15, CDK20, CEACAM21, CEMP1, CHRNG,
CNPY4, CNR1, COL5A2, COPS7B, CORO1C, CORT, CRHR2, CRYBA4, CRYGA, CXCR3, CYP27A1, CYP2C19, DDX39A, DGCR11, DHRS12, DIAPH2-AS1, DLG5, DNAJC8, DNMT1, DPF3, DRP2, DYNC1LI2, DYRK1B, ECHDC1, EFEMP2,
EIF1, EIF2AK2, ENTR1, EPS15L1, EXOSC9, EXTL1, FAAH, FASTK, FAT1, FECH, FGF6, FHL3, FILIP1L, FN1, FNTB, GALK2, GALNT2, GLRA1, GMPR2, GNA11, GNAI3, GNG10, GPR31, GRM8, GSG1,
GUCY2F, GYPE, GZMH, GZMM, H2BC15, H3C6, HCG26, HDAC5, HNRNPUL2, HOXA4, HSD17B10, HTR1D, HTR6, IARS2, IDH1, IFNA5, IHH, IKBKE, INKA2, ITGAE, JAK3, JPH2, JPT2, KAT6A, KCNC2,
KCNC3, KCNQ2, KCTD2, KIAA0586, KIF1C, KIF20B, KIFBP, KRT35, KSR1, LAMP2, LDOC1, LOC100131532, LOC100506571, LOC400084, LRP1, LRRC14, LUC7L2, LUC7L3, M6PR, MADD, MAFK, MAP1B, MARK2, MCFD2, MET,
METTL25B, MGC4859, MIIP, MKRN2, MRC2, MRM1, MRPS18A, MTHFD1, MTHFR, MTR, MYO5A, MYO9B, NAGLU, NDUFA9, NDUFAF5, NENF, NEU2, NFATC2IP, NFE2L3, NIPSNAP2, NKG7, NOL8, NOS3, NPAS2, NPPA,
NXN, OGDHL, OGG1, OR10C1, OR1E1, PAK4, PANK4, PBX2, PCNA, PFKL, PFN1, PGM5, PHTF2, PLAUR, PLEKHH3, POLG, POLR1D, POLR2J2, PPP1R15A, PREX2, PRKAG2, PRKCA, PRKRIP1, PRR14L, PRSS22,
PSEN2, PSG2, PSG7, PSMB5, PSMD1, PTDSS2, PTPRJ, PURG, PXN, PYCR1, QRICH1, RARB, RASA3, RBM12B-AS1, RBMX2, RENBP, REXO4, RGS7, RIPK2, RND3, RNF170, RPL22, RPS28, S100A13, SCNN1G,
SDC1, SETMAR, SFI1, SGF29, SH2D3A, SH3BGRL3, SIGLEC8, SLC26A1, SLC30A5, SLC35A1, SLC38A7, SLC5A2, SMAD6, SMAD9, SMAGP, SNAPC5, SPAG7, SPON2, SPSB3, SPTBN4, SRCAP, SRRT, SSX7, STAG1, STK25,
STX2, SUN2, SUPT3H, SYDE1, TACSTD2, TAGLN, TBC1D29P, TBX4, TCF25, TCHH, TCP11L1, TENM4, TEX15, TIMM17A, TIMP1, TMEM184C, TMEM222, TMEM248, TMEM80, TMPRSS4, TMSB10, TP63, TRAF2, TRAP1, TRAPPC14,
TRAV8-3, TRIB1, TRIM66, TRPC4AP, TRPM1, TSSC4, TUBA1A, TUBD1, TUFM, USP10, VCPIP1, VILL, VPS16, VSTM4, WASHC3, WDR77, ZBED2, ZBED5, ZC2HC1A, ZDHHC18, ZNF174, ZNF280A, ZNF512B, ZNF783, ZNF821
